Gene set: CRCGN011_HEPG2_24H:H05
Species: Homo sapiens
Database: Harmonizome dataset Carcinogenome Chemical Perturbation Carcinogenicity Signatures
Description: 2-aminoanthraquinone 2.46 um perturbation at 24 h in HEPG2 (Carcinogenome)
Set type: small molecule perturbation
Association: gene-small molecule perturbation associations by differential expression of gene following small molecule perturbation
Measurement: gene expression by L1000 assay

Increased expression (25):
- IKBKE (inhibitor of nuclear factor kappa B kinase subunit epsilon)
- PPP1R13B (protein phosphatase 1 regulatory subunit 13B)
- STK10 (serine/threonine kinase 10)
- SQOR (sulfide quinone oxidoreductase)
- NMU (neuromedin U)
- MEST (mesoderm specific transcript)
- PMM2 (phosphomannomutase 2)
- TENT4A (terminal nucleotidyltransferase 4A)
- GSTZ1 (glutathione S-transferase zeta 1)
- PLSCR3 (phospholipid scramblase 3)
- PLA2G4A (phospholipase A2 group IVA)
- PSMB8 (proteasome 20S subunit beta 8)
- SSBP2 (single stranded DNA binding protein 2)
- JADE2 (jade family PHD finger 2)
- CHN1 (chimerin 1)
- GPATCH8 (G-patch domain containing 8)
- EPHA3 (EPH receptor A3)
- CCNF (cyclin F)
- IFNGR2 (interferon gamma receptor 2)
- MTMR11 (myotubularin related protein 11)
- CYCS (cytochrome c, somatic)
- TCEAL2 (transcription elongation factor A like 2)
- CBR4 (carbonyl reductase 4)
- GGTLC1 (gamma-glutamyltransferase light chain 1)
- GATA2 (GATA binding protein 2)

Decreased expression (39):
CCDC86, LDHD, ITGAE, MAPK13, KDM3A, MRPS2, ZNF586, RPS4Y1, IARS2, MAP7, TARBP1, ADI1, GRWD1, TCTN1, GNAS, OXA1L, HLA-DMA, CCNB2, TES, ZNF134, PCNA, LZTFL1, ERBB2, P2RX5, CMC2,
ACAA1, GDF15, MAN2A2, EEF1E1, FBXO7, FBXL12, TLCD3A, ITGB1BP1, VDAC3, TUBB4A, COQ6, RAB11FIP5, GIPC1, EEIG1
